Organism: Homo sapiens
Source: Enrichr library LINCS L1000 Chem Pert
Set type: genes differentially expressed after treatment with a drug or compound
Resource: https://clue.io/

Up-regulated or higher (256):
FGA TRMO CDHR1 CCNA2 COLGALT2 BTF3P11 H4C1 DIO3 RRP8 FOXE1 ECEL1 CD40 DNAJC6 CZIB ABRAXAS2 CAT ETV5 CNPPD1 CHRM3 POLE2 BUB1 FAM168B DNAJB1 PCDH1 VWA7
ANP32A EID1 VAV3 HBEGF DDX24 CALM1 ETV6 LOC644450 ADH5 SDHAF3 TPM1 STXBP2 MRPL19 UNC93B1 CYB5A HLA-B NFKB2 CBFA2T3 AGGF1 PTK2B APOL3 TIGAR DDX42 FRS3 PPP4C
DSG2 DHX8 POU3F2 ESR2 EZH1 DSE JUN CRBN FAM3A AREG CA5BP1 PDLIM1 LAMA3 EGR1 ISL1 BIRC3 GAS1 PLEKHH3 FSTL3 HTR3A FCAR CD2BP2 REX1BD TMEM39B CANX
HBB CTDSP1 RMC1 CPED1 HAX1 CD300C ADARB2 EPN2 FAHD2A GSTT1 CCP110 CDK10 GRTP1 APOE HSD17B11 ARID5A CAP1 CASQ2 ESS2 DCLRE1C FDFT1 PKP3 IL22RA1 C5 CCL25
DENND2D ZWILCH RADX DCK SPEN HCG9 ATP11B ERBIN FBN1 CHEK1 ARHGEF15 COL8A2 GUF1 RPS6 BRAP LINC03124 CCDC25 FAAP100 ANPEP ADH1B CYLD FAM234B ENTPD1 FKSG49 CCDC87
CREB1 ERLIN1 CYP2J2 ELP3 CFLAR APOL5 ANK2 CRTAP TLX2 NPR2 GRID2 CTRB2 CSDE1 ATXN10 FBXO21 DNMT3L ADGRD2 MPC2 KLHL21 PRKAG2 FYCO1 FSCN1 ETV3 SSBP2 KIF25
HDAC5 DCAF10 LHX3 DAG1 CACNG4 ACP1 CHEK2 CELSR3 ACTN2 ALDH7A1 PNKP ASCC1 FOXO4 C2CD2L HS2ST1 GRM4 TKFC APEH FBXL5 SLC25A14 COPS7A CDC14A MAP2K3 AGBL2 DDX49
CNTN1 PRUNE2 DSG1 GOSR2 NOL3 BCL9 GTSE1 VEGFD PYGO1 EPOR HPX GCFC2 ASPH EPB41L1 DGLUCY ADAM10 CHIT1 ACTG1 FABP1 NFIL3 CDKL1 PCK2 HHEX DARS1 PTGDR
KIF18B PVR FBXL12 ALMS1 GNAT1 DCUN1D4 APOA4 AKR1C2 FUS CCPG1 EXOSC8 GNG5 HMGN4 ZWINT C6orf62 ACLY GADD45A TERT CORIN PAX8 IMPDH1 EDEM3 EFNB1 H2AZ2 GNAS
ESR1 H2AX CDKN2A CBLL1 GDI2 ENSA CCT6A GAD2 COQ8A GPRASP1 HNRNPA3 TALDO1 CDK1 GPATCH4 IFNA2 NKAPD1 REG1CP TSC22D3 CTDNEP1 MAP2K5 COQ8B DGUOK BTC H2AC11 RBM15B
FAM131B FNDC3B KLHDC2 CLEC7A AGFG1 CDK20

Down-regulated or lower (259):
AAGAB AARSD1 ABI2 ACAD8 ACKR1 ACOT7 ACSBG1 ACSL5 ACTB ACTR5 ADAR ADGRB3 ADRB2 AFF1 AGK AHCYL2 AIMP1 AKR1C1 ALDH4A1 ALDH6A1 AMD1 ANKRD13C-DT ANKRD2 ANKRD36BP2 ANXA5
APAF1 APOBEC3A ARHGDIA ARHGEF12 ARHGEF4 ASB1 ASB8 ATP2A3 ATP2C1 ATP5MG ATP5MJ ATP6V0A1 ATP6V0C ATP6V0E1 ATP8B4 ATP9A ATXN2 AURKA BABAM2 BAIAP3 BAZ2A BCAT1 BCL6 BICD1 BLCAP
C19orf53 C2orf68 C2orf72 CA6 CACTIN CALR CALY CAMK2B CAPNS1 CAPRIN1 CAPRIN2 CASKIN2 CBLB CCDC144A CCDC170 CCL17 CCL18 CCL5 CCN1 CD47 CD6 CD84 CDC123 CDC14A CDC16
CDC25A CDC42 CDKL5 CENPC CES3 CFAP410 CFTR CHD9 CHIC2 CLCN4 CLSPN CLTB COX7C CPLANE1 CR2 CRK CST8 CTNNA1 CTNND1 CTSE CXCR1 CYP1A1 CYP1A2 CYP2C9 DAG1
DBP DCAF15 DCAKD DDX27 DDX3X DEGS1 DENND3 DEPTOR DIMT1 DOCK9 DPH5 DPYD DRD3 DSP DUSP3 EEA1 EFR3B EHMT1 EIF2B3 EIF3G ELK4 ELOA EML3 ESRRA F11R
FAM13A FAM182B FBXO11 FBXW4P1 FERMT2 FLJ11292 FN1 FRAT2 FXYD3 FXYD7 GABRG2 GABRR2 GATA2 GBE1 GCLC GORASP2 GPATCH3 GPR137 GPR161 GPR88 GPRASP3 GRM1 GTF3C2 GULP1 GYS1
H2BC5 H3C8 HDGFL3 HFE HLA-DMA HLA-DRA HLF HLTF HMBS HNF4A HS6ST1 HTR5A IDH2 IFRD2 IFT81 IGFBP6 ILK INF2 INKA2 INO80B IPO7 IPPK IQGAP1 ITIH3 ITIH4
KARS1 KCNA3 KCNJ13 KCNJ14 KIFBP KLHL27 LAGE3 LDB3 LHCGR LINC01565 LYRM1 MAPK9 MAPKAPK2 MBNL1 ME2 MOG MTFR1 MYL9 MYO10 NALF2 NCK2 NDUFAF5 NET1 NGRN NIBAN1
NNT NUDCD3 NUP210 ODAD2 ODR4 OXCT1 P2RY13 P4HA2 PAFAH1B1 PAH PCM1 PGRMC1 PIGB PIGK PLCB3 PLS1 PLXNB2 PMS2P5 PPP1R13B PRDM2 PRDX6 PRKACA PROS1 PRPF18 PSMG1
PTPA PTPRB RAB11B RLBP1 RPL39L SATB1 SEC61A2 SMNDC1 SNTB2 SORBS1 SPAG7 SRC STAT5B STC1 SUGCT TARBP1 TEK TEX30 TGM1 TGM2 TRAPPC6A VGLL4 VPS26C WASF3 WNT5B
WNT6 YKT6 YRDC ZC2HC1C ZNF10 ZNF839 ZNHIT1 ZPBP ZRSR2

Set: CPC006 VCAP 24H-BRD-A31107743-0.09
